Gene list: CPC006 JHUEM2 6H-hki-272-10.0
Species: Homo sapiens
Database: Enrichr library LINCS L1000 Chem Pert
Set type: genes differentially expressed after treatment with a drug or compound
Resource: https://clue.io/

Up-regulated or higher (117):
- AAK1 (AP2 associated kinase 1)
- ADH5 (alcohol dehydrogenase 5 (class III), chi polypeptide)
- AKR1C3 (aldo-keto reductase family 1 member C3)
- ANP32A (acidic nuclear phosphoprotein 32 family member A)
- APOOL (apolipoprotein O like)
- AREG (amphiregulin)
- ARFGAP1 (ARF GTPase activating protein 1)
- ARHGAP12 (Rho GTPase activating protein 12)
- ASRGL1 (asparaginase and isoaspartyl peptidase 1)
- ATP2B1 (ATPase plasma membrane Ca2+ transporting 1)
- BATF (basic leucine zipper ATF-like transcription factor)
- BOP1 (BOP1 ribosomal biogenesis factor)
- BRD3OS (BRD3 opposite strand)
- BTBD2 (BTB domain containing 2)
- C11orf71 (chromosome 11 open reading frame 71)
- C2CD5 (C2 calcium dependent domain containing 5)
- C5 (complement C5)
- CACNA1I (calcium voltage-gated channel subunit alpha1 I)
- CACNG5 (calcium voltage-gated channel auxiliary subunit gamma 5)
- CBLL1 (Cbl proto-oncogene like 1)
- CDH3 (cadherin 3)
- CDH6 (cadherin 6)
- CHD8 (chromodomain helicase DNA binding protein 8)
- CLN8 (CLN8 transmembrane ER and ERGIC protein)
- CREBBP (CREB binding lysine acetyltransferase)
- CRTC3 (CREB regulated transcription coactivator 3)
- CRY2 (cryptochrome circadian regulator 2)
- CTBP2 (C-terminal binding protein 2)
- DDX31 (DEAD-box helicase 31)
- DLEC1 (DLEC1 cilia and flagella associated protein)
- DNAH9 (dynein axonemal heavy chain 9)
- DNTTIP2 (deoxynucleotidyltransferase terminal interacting protein 2)
- DTL (denticleless E3 ubiquitin protein ligase adapter)
- DTNA (dystrobrevin alpha)
- DYNC1LI2 (dynein cytoplasmic 1 light intermediate chain 2)
- EDA2R (ectodysplasin A2 receptor)
- EIF4B (eukaryotic translation initiation factor 4B)
- EPB41L2 (erythrocyte membrane protein band 4.1 like 2)
- ERBB3 (erb-b2 receptor tyrosine kinase 3)
- FERMT2 (FERM domain containing kindlin 2)
- FOXM1 (forkhead box M1)
- GUF1 (GTP binding elongation factor GUF1)
- HAVCR1 (hepatitis A virus cellular receptor 1)
- HHLA1 (HHLA1 neighbor of OC90)
- HNRNPH2 (heterogeneous nuclear ribonucleoprotein H2)
- HSPG2 (heparan sulfate proteoglycan 2)
- HUNK (hormonally up-regulated Neu-associated kinase)
- IL16 (interleukin 16)
- INVS (inversin)
- IRF1 (interferon regulatory factor 1)
- ITCH (itchy E3 ubiquitin protein ligase)
- ITGB6 (integrin subunit beta 6)
- ITPK1 (inositol-tetrakisphosphate 1-kinase)
- KAZALD1 (Kazal type serine peptidase inhibitor domain 1)
- KCNMA1 (potassium calcium-activated channel subfamily M alpha 1)
- KERA (keratocan)
- KIF18B (kinesin family member 18B)
- KRT31 (keratin 31)
- LAMA4 (laminin subunit alpha 4)
- LGI1 (leucine rich glioma inactivated 1)
- LILRB3 (leukocyte immunoglobulin like receptor B3)
- LMX1B (LIM homeobox transcription factor 1 beta)
- MAIP1 (matrix AAA peptidase interacting protein 1)
- MVB12B (multivesicular body subunit 12B)
- MVP (major vault protein)
- NOTCH1 (notch receptor 1)
- NPBWR2 (neuropeptides B and W receptor 2)
- NPEPL1 (aminopeptidase like 1)
- NPM1 (nucleophosmin 1)
- NR4A2 (nuclear receptor subfamily 4 group A member 2)
- OGFOD1 (2-oxoglutarate and iron dependent oxygenase domain containing 1)
- OSBPL7 (oxysterol binding protein like 7)
- PCLAF (PCNA clamp associated factor)
- PKLR (pyruvate kinase L/R)
- PKP3 (plakophilin 3)
- PLS3 (plastin 3)
- PLSCR2 (phospholipid scramblase 2)
- PLSCR4 (phospholipid scramblase 4)
- PLXNA1 (plexin A1)
- PODNL1 (podocan like 1)
- PODXL (podocalyxin like)
- PPFIBP2 (PPFIB scaffold protein 2)
- PPP1R14B (protein phosphatase 1 regulatory inhibitor subunit 14B)
- PRPF18 (pre-mRNA processing factor 18)
- PTK2B (protein tyrosine kinase 2 beta)
- PTMA (prothymosin alpha)
- REEP4 (receptor accessory protein 4)
- RFPL2 (ret finger protein like 2)
- RHOV (ras homolog family member V)
- RNASEH2A (ribonuclease H2 subunit A)
- RNF34 (ring finger protein 34)
- RPA1 (replication protein A1)
- RPL18 (ribosomal protein L18)
- RREB1 (ras responsive element binding protein 1)
- SLC27A3 (solute carrier family 27 member 3)
- SLC30A10 (solute carrier family 30 member 10)
- SNAP25 (synaptosome associated protein 25)
- SNAPC3 (small nuclear RNA activating complex polypeptide 3)
- SOX11 (SRY-box transcription factor 11)
- SPIDR (scaffold protein involved in DNA repair)
- SPPL2B (signal peptide peptidase like 2B)
- SQLE (squalene epoxidase)
- SRGN (serglycin)
- ST8SIA3 (ST8 alpha-N-acetyl-neuraminide alpha-2,8-sialyltransferase 3)
- STX1A (syntaxin 1A)
- TBC1D1 (TBC1 domain family member 1)
- TM9SF1 (transmembrane 9 superfamily member 1)
- TP53AIP1 (tumor protein p53 regulated apoptosis inducing protein 1)
- TRIM13 (tripartite motif containing 13)
- UGDH (UDP-glucose 6-dehydrogenase)
- WDR7 (WD repeat domain 7)
- WSB2 (WD repeat and SOCS box containing 2)
- ZNF329 (zinc finger protein 329)
- ZNF473 (zinc finger protein 473)
- ZNF821 (zinc finger protein 821)
- ZNF83 (zinc finger protein 83)
- ZNRF4 (zinc and ring finger 4)

Down-regulated or lower (45):
- ABCG1 (ATP binding cassette subfamily G member 1)
- ABHD2 (abhydrolase domain containing 2, acylglycerol lipase)
- ACSF2 (acyl-CoA synthetase family member 2)
- ADAMTS2 (ADAM metallopeptidase with thrombospondin type 1 motif 2)
- ADIPOR2 (adiponectin receptor 2)
- AFF1 (ALF transcription elongation factor 1)
- ANKRD12 (ankyrin repeat domain 12)
- ARHGEF6 (Rac/Cdc42 guanine nucleotide exchange factor 6)
- ARID1A (AT-rich interaction domain 1A)
- ARL6IP4 (ARF like GTPase 6 interacting protein 4)
- ASGR2 (asialoglycoprotein receptor 2)
- ATF7IP (activating transcription factor 7 interacting protein)
- ATP2A3 (ATPase sarcoplasmic/endoplasmic reticulum Ca2+ transporting 3)
- ATXN7L1 (ataxin 7 like 1)
- AURKA (aurora kinase A)
- BBS7 (Bardet-Biedl syndrome 7)
- BLNK (B cell linker)
- BLOC1S1 (biogenesis of lysosomal organelles complex 1 subunit 1)
- BMP7 (bone morphogenetic protein 7)
- BPESC1 (blepharophimosis, epicanthus inversus and ptosis candidate 1)
- C8A (complement C8 alpha chain)
- CASKIN2 (CASK interacting protein 2)
- CD81 (CD81 molecule)
- CDH2 (cadherin 2)
- CEP97 (centrosomal protein 97)
- CIB2 (calcium and integrin binding family member 2)
- CLN3 (CLN3 lysosomal/endosomal transmembrane protein, battenin)
- CNOT4 (CCR4-NOT transcription complex subunit 4)
- CYP1A1 (cytochrome P450 family 1 subfamily A member 1)
- CYP2A7 (cytochrome P450 family 2 subfamily A member 7)
- DDX5 (DEAD-box helicase 5)
- DHRS2 (dehydrogenase/reductase 2)
- EP300 (EP300 lysine acetyltransferase)
- FPGS (folylpolyglutamate synthase)
- GPX1 (glutathione peroxidase 1)
- HCG4 (HLA complex group 4)
- HESX1 (HESX homeobox 1)
- IL13RA1 (interleukin 13 receptor subunit alpha 1)
- KLF3-AS1 (KLF3 antisense RNA 1)
- RAB11FIP2 (RAB11 family interacting protein 2)
- TGM1 (transglutaminase 1)
- TMEM109 (transmembrane protein 109)
- VGLL4 (vestigial like family member 4)
- WDR26 (WD repeat domain 26)
- WDTC1 (WD and tetratricopeptide repeats 1)
